Gene set: LJP009 PC3 24H-ponatinib-3.33
Species: Homo sapiens
Database: Enrichr library LINCS L1000 Chem Pert
Set type: genes differentially expressed after treatment with a drug or compound
Resource: https://clue.io/

Up-regulated or higher (49):
- TSPAN8 (tetraspanin 8)
- MSMO1 (methylsterol monooxygenase 1)
- JAG1 (jagged canonical Notch ligand 1)
- CYP51A1 (cytochrome P450 family 51 subfamily A member 1)
- CFD (complement factor D)
- MTHFD2 (methylenetetrahydrofolate dehydrogenase (NADP+ dependent) 2, methenyltetrahydrofolate cyclohydrolase)
- KCTD12 (potassium channel tetramerization domain containing 12)
- SLC7A1 (solute carrier family 7 member 1)
- YARS1 (tyrosyl-tRNA synthetase 1)
- DDX17 (DEAD-box helicase 17)
- SCRN1 (secernin 1)
- CSTA (cystatin A)
- CLIC5 (CLIC family member 5)
- EIF4EBP1 (eukaryotic translation initiation factor 4E binding protein 1)
- OAT (ornithine aminotransferase)
- DDIT4 (DNA damage inducible transcript 4)
- ASNS (asparagine synthetase (glutamine-hydrolyzing))
- ITGB4 (integrin subunit beta 4)
- EPRS1 (glutamyl-prolyl-tRNA synthetase 1)
- PHGDH (phosphoglycerate dehydrogenase)
- FHL1 (four and a half LIM domains 1)
- OGT (O-linked N-acetylglucosamine (GlcNAc) transferase)
- IGFBP2 (insulin like growth factor binding protein 2)
- BZW2 (basic leucine zipper and W2 domains 2)
- MFAP5 (microfibril associated protein 5)
- ATF4 (activating transcription factor 4)
- NRIP1 (nuclear receptor interacting protein 1)
- PSAT1 (phosphoserine aminotransferase 1)
- TARS1 (threonyl-tRNA synthetase 1)
- TM4SF1 (transmembrane 4 L six family member 1)
- GREM1 (gremlin 1, DAN family BMP antagonist)
- CLIC4 (CLIC family member 4)
- SEL1L3 (SEL1L family member 3)
- PDGFC (platelet derived growth factor C)
- PCK2 (phosphoenolpyruvate carboxykinase 2, mitochondrial)
- MXRA5 (matrix remodeling associated 5)
- CBS (cystathionine beta-synthase)
- GARS1 (glycyl-tRNA synthetase 1)
- LDLR (low density lipoprotein receptor)
- TRIB3 (tribbles pseudokinase 3)
- NET1 (neuroepithelial cell transforming 1)
- AREG (amphiregulin)
- HMGCS1 (3-hydroxy-3-methylglutaryl-CoA synthase 1)
- PCDH9 (protocadherin 9)
- SLC12A2 (solute carrier family 12 member 2)
- SARS1 (seryl-tRNA synthetase 1)
- PYCR1 (pyrroline-5-carboxylate reductase 1)
- MICALL1 (MICAL like 1)
- STC2 (stanniocalcin 2)

Down-regulated or lower (30):
AGT ALDH1A2 ALDOA CA12 CXCL8 DHRS2 FASTKD5 FOXG1 GAL HLA-C HOXC6 HSPD1 IDH2 IL1B IQGAP2 KIF20A KYNU LEFTY2 LHX2 LITAF MAL MICAL2 MPPED2 PLAC8 PRKCD
SELL SLC6A8 SNRPB TFPI TTC39A
